Chr16P11 Candidate Qprt Leads GSE113734 3
Homo sapiens, Enrichr library RNAseq Automatic GEO Signatures Human

Study: GSE113734
Set type: genes differentially expressed between conditions of a GEO RNA-seq study

Up-regulated or higher (250):
CYP26A1, TMBIM6, KLC1, MANF, PDGFRL, DOC2B, PPIA, MTRNR2L12, HNRNPD, CD63, MSMO1, TPM3, ARL6IP5, DCLK3, RAD9A, CCAR1, MVD, ACTB, TSTD2, KIF21A, INHBA, MT-ND4, NFE2L1, CRABP1, RNPEPL1,
GNAS, KTN1, ZMYND8, FADS2, ERG28, GSTP1, SPARC, DYNC1I2, SIX3, ADI1, MT-CO3, MVK, SLIT3, POLR2L, YTHDF2, STMN2, MAPK12, MPHOSPH8, ZFHX3, CD59, CYB5B, DYNLL1, TUBA1A, MMAB, SLC2A6,
SPATS2L, RGS5, TRIOBP, GALNT6, PRXL2A, PCYT2, HNRNPM, MT-ND1, MXD4, ANTXR2, NEMF, FADS1, NDRG4, SC5D, MTATP6P1, ZBED3, MT-ATP6, CHRFAM7A, TIMM8B, NDUFB2, GNG11, FBXO9, POPDC2, TMT1A, ZNF562,
MT-ND2, FASN, TGM2, RAB7A, IRGQ, ATRX, CSTB, ANTXR1, PLEKHO1, GNAI2, GAP43, TMEM140, LGALS3BP, KIF1C, FUS, RBM25, DBNL, PCDHB14, SYBU, SYT4, GFRA2, ARSD, DBI, CHRNA3, NR0B1,
HSPA8, PSMA7, BEX3, MCF2L, TM9SF2, LMNA, CHGA, NEFL, SREBF1, CTSB, SREK1, MAP1B, CYP51A1, C11orf96, TPM1, DLK1, TMEM98, UBE2L3, VGF, DBH, CLU, PRSS56, FIBP, HES6, HSP90AA1,
FGF14, NREP, SRSF2, SNCA, GPR37L1, MT-ND5, LPAR1, MYL12A, MT-CYB, INSIG1, STARD4, CDK2AP1, HMGB1P5, MYL6, RTN4, IDI1, BCAT1, HMGCS1, BZW1, KIF3C, AK1, CCDC92, TIMP1, OGG1, SON,
PDIA4, TM7SF2, MT-CO1, THY1, LIMD2, TRAF3IP2, MT-ND4L, HAND2, PCOLCE, PGK1, SRSF3, SPRY1, NPY, ASL, KCNB1, ORAI2, PDIA3, MEX3A, LSS, ECEL1, MT-CO2, MICOS10, YWHAB, LEPROT, BPHL,
LPIN1, GNA12, ARPC4, LRRN3, PLEKHA6, COMT, RBM3, JPT2, ANKRD11, LGALS1, SEMA3A, HMGCR, QDPR, IGF2, PSMD1, TM4SF4, ELAVL4, MLLT11, NALF1, FDPS, CETN2, RNASEH2C, FLVCR1, EPM2AIP1, TMOD1,
DHCR24, LTO1, PRRC2C, SLC35B1, CYB561, PXDN, AOPEP, SNF8, RAMP1, MTND2P28, EHD3, IL21R, NSDHL, NQO1, SLC18A1, CMTM3, PCCB, RGS4, ZNF493, MTG1, NPB, VPS41, NME1, FDFT1, PGP,
HSPA5, TMEM200C, TCAF1, RDH11, TBX2, MAFG, ASCL1, FAIM2, SCN9A, MLXIP, SFPQ, ARLN, ENSA, DPYSL3, EIF5, BEX1, ARMC9, MGP, ANXA2, SQLE, KLF7, ATP6V0E1, TCP1, DYNLL2, COL3A1

Down-regulated or lower (250):
ACTG1, AMZ2P1, ARF1, ARL3, ARL6IP1, ARRDC3, BBIP1, BUB1, C18ORF21, C7, C8orf44-SGK3, CACNA1G, CADM3, CAMLG, CARHSP1, CCDC144BP, CCL2, CCNB1IP1, CCNH, CCNI, CCT4, CDC20, CDK1, CDKN3, CDT1,
CENATAC, CEP70, CLNS1A, COA1, COPB2, COX17, COX7A2L, CRIPT, CSKMT, CTBS, CTSH, CYP26B1, DCAF13, DLGAP4, DNAJC15, DPP6, DPT, DRAM2, DYNC1LI1, ECE2, EEF1A1, EEF1G, EEF2, EIF1, EIF2S3,
EIF3E, EIF3F, EIF3H, EIF3L, EIF3M, EIF4A1, EIF4A2, EIF4B, ELP2, EME1, EME2, EXTL3, FBL, FTL, FXR1, GABRB3, GADD45A, GDF15, GEMIN8, GFOD3P, GNB5, GNG4, GPC2, H1-10, HDAC5,
HNRNPA1, HNRNPC, IER5, IMPDH2, INPP5F, IPO5, IRF2BP2, ISYNA1, KDELR2, KLHDC2, KYAT1, LAMC1, LMAN1, LPCAT4, LRPPRC, LRRC75A, MCMDC2, MIOS, MMP2, MND1, MPPED2, MRNIP, MRPL10, MXI1, MYO10,
NAP1L1, NARF, NIFK, NPM1, NPTX2, NSA2, OAF, ODC1, OGA, OSER1, PAPOLA, PCBP2, PDGFRA, PELP1, PFDN4, PHOX2A, PIM3, POLR1D, POLR1G, PPP1CC, PPP2R3B, PRDX6, PTEN, PTENP1, PTTG1,
QPRT, RAB3C, RAB4A, RARA, RBIS, RBM33, RBMX, RDM1, RET, RGS16, RNF114, RPF2, RPL10, RPL10A, RPL11, RPL12, RPL13, RPL13A, RPL14, RPL15, RPL17, RPL17-C18orf32, RPL18, RPL18A, RPL19,
RPL21, RPL22, RPL23, RPL23A, RPL24, RPL26, RPL27A, RPL28, RPL29, RPL3, RPL30, RPL31, RPL32, RPL34, RPL35, RPL35A, RPL36, RPL36A, RPL37, RPL37A, RPL38, RPL4, RPL41, RPL5, RPL6,
RPL7, RPL7A, RPL8, RPL9P8, RPLP0, RPLP0P2, RPLP1, RPLP2, RPS10, RPS11, RPS12, RPS13, RPS14, RPS15A, RPS16, RPS17, RPS18, RPS19, RPS2, RPS20, RPS21, RPS23, RPS25, RPS26, RPS27,
RPS27A, RPS28, RPS29, RPS3, RPS3A, RPS4X, RPS5, RPS6, RPS7, RPS8, RPS9, RPSA, RSL1D1, RSL24D1, RUMY1, RUMY4, SCG5, SDC2, SEC22B, SERBP1, SERP1, SEZ6L2, SIKE1, SLC25A3, SLC25A6,
SNAPC1, SPP1, SQSTM1, SSR3, STOM, TAF1D, TKT, TOMM20, TOMM7, TTC8, TUBB2B, TWIST1, TXNIP, UBA52, UBE2S, UQCRB, VDAC2, VMA21, XYLT1, ZFAND1, ZNF226, ZNF277, ZNF3, ZNF721, ZNRD2
